# methamphetamine 10836 mouse GSE30305 sample 2665

Organism: Mus musculus
Source: Enrichr library Drug Perturbations from GEO
Set type: genes differentially expressed after treatment with a drug or compound
Resource: http://www.ncbi.nlm.nih.gov/geo/

Up-regulated or higher (175):
4930407I10Rik, 4930426D05Rik, 4933411G06Rik, 6430411K18Rik, 9130230L23Rik, Adamts19, Agt, Amotl1, Ankrd2, Ap2a1, Hap1, Atosb, Atp2a1, BC051142, Bst2, Calb2, Calml4, Carm1, Cbln1, Ccl21a, Cfap126, Cfap144, Cfap221, Ch25h, Chst8,
Ciart, Cimap1b, Cog1, Coq8b, Cox4i2, Cpne7, Crybb1, Cyp46a1, Dlk1, Dusp7, Dynlrb2, Ecel1, Ecrg4, Ehd1, Endou, Eno1b, Epn1, Ethe1, F2r, Fam216b, Fbxl16, Folr1, Frem3, Frmd7, Gabra4,
Gal, Gbp3, Gbx2, Rgs16, Gfap, Gh, Gm266, Gng8, Got1l1, Gpr151, Gpr153, Gpr17, Gpx3, Hapln2, Hdac11, Hdc, Homer2, Hrh3, Htr1a, Htr5b, Icam1, Ido1, Ifi27, Ifi27l2a, Ifit3,
Ifitm3, Igtp, Il22ra1, Inha, Ip6k2, Irf7, Irf9, Isg15, Isyna1, Josd2, Junb, Kcne2, Kl, Klk6, Klk8, Lbhd2, Lcn2, Lgals3bp, Lmtk3, LOC100041504, Map3k14, Mertk, Mfsd2a, Mog, Msx1,
mt-Nd5, Myh14, Myl2, Npas4, Npc1l1, Npepps, Nppa, Ntng1, Ntrk1, Nwd2, Oasl2, Olfml3, Mia, Otx2, Oxt, Parvg, Pcp4, Pcsk9, Pierce1, Pip5k1b, Plac9, Plin4, Pnck, Prkar1b-rs, Prkcd,
Prl, Pvalb, Ralgds, Ramp3, Rarres2, Rasl11a, Ret, Rnd3, Rsph1, Rxrg, Scaf1, Scrg1, Serpina3n, Sik2, Six3, Slc17a6, Slc37a1, Slc38a5, Spata2l, Spcs2, Spink8, Spon1, St8sia2, Stk32c, Syndig1l,
Syt9, Tac2, Tafa4, Tbc1d22b, Tcf7l2, Th, Tmem158, Tnnt1, Tppp3, Trh, Trim30a, Tshb, Tspan33, Tsr3, Ttr, Tubb2a, Tubb4a, Tunar, Vat1, Vmn1r75, Wnt3, Xcl1, Zfhx3, Zic1, Zic4

Down-regulated or lower (425):
1500015A07Rik, 2300002M23Rik, 2300009A05Rik, 2900060B14Rik, 2900097C17RIK, 4732423E21Rik, Grp, 9130024F11Rik, 9330159N05Rik, 9430047L24Rik, A130001G05Rik, Abcd3, Acadsb, Acer2, Acta2, Acvr1c, Adam9, Adgrl4, Akap9, Alas2, Alcam, Aldh3a1, Aldh6a1, Arfgef2, Arhgap15,
Arnt2, Arpc2, Atf7ip, Atp5f1a, Atp5f1e, Atp5mk, Atp6v1a, Atrnl1, B3galt1, Bcas2, Bcl11b, Bgn, Bhlhe22, Btbd10, C1galt1c1, C330006P03Rik, Cacna2d1, Cacybp, Calm2, Calm4, Cav1, Cavin2, Cckbr, Ccn2, Ccnd2,
Ccng2, Cct5, Cct7, Cd74, Cd93, Cdc123, Cdo1, Cetn2, Cfap418, Cfap90, Chic1, Chmp5, Chpf, Cldn5, Cnfn, Cnih3, Coq2, Cort, Cox6c, Cox7b, Coxfa4l3, Crct1, Crhbp, Cript, Crybg3,
Csnk2a1, Ctss, Cxcl12, Cyfip2, D430041D05Rik, D930007N19Rik, Ddt, Ddx3x, Ddx50, Ddx6, Defb11, Defb14, Defb4, Dek, Depp1, Dkk1, Dkkl1, Dmxl2, Dnajb9, Drd1, Dusp1, Dynlt3, Dzank1, Eeig2, Eif3c,
Emc7, Emp1, Enoph1, Epop, Erbin, Erdr1x, Evl, Fam131a, Fam161b, Fam180a, Fbxw7, Fgfbp1, Flg, Flrt1, Flt1, Fos, Foxc2, Foxg1, Frzb, Fstl5, Gatm, Gcc2, Gclc, Ghitm, Gjb2,
Gkn3, Glul, Cycs, Gm14325, Gm2897, Gm4832, Gopc, Gpd2, Gpm6a, Gpm6b, Gpr88, Gramd4, Gstm2, Gzf1, H1f0, H2-Aa, H3f5, Hadhb, Hba-a1, Hbb-bs, Hbb-bt, Hcrt, Herc3, Higd1a, Hnrnpll,
Hprt1, Hsf2, Hsp90aa1, Hspe1, Huwe1, Idh3a, Igf2, Il12a, Ipcef1, Isca1, Islr2, Ist1, Jam3, Jcad, Kcna5, Kcnk2, Kcnq1ot1, Kctd12, Kifbp, Klf6, Klhl13, Kpna3, Kpnb1, Krt13, Krt14,
Krt17, Krt23, Krt4, Krtdap, Dld, Lin7c, Lpar1, Lpgat1, Lrg1, Lrrn2, Ltf, Ly6g6c, Lypd6b, Maf, Map1lc3b, Map2k1, Mapk11, Mbip, Mctp1, Mef2c, Meis2, Mgp, Micu3, Mlip, Morf4l1b,
mt-Atp6, mt-Co2, mt-Nd1, mt-Nd4l, Mt2, Mtmr12, Mxi1, Myl4, Nampt, Nap1l3, Nap1l5, Ndfip2, Ndrg4, Ndufa5, Ndufaf5, Ndufb2, Ndufb4, Ndufb5, Ndufb9, Ndufs4, Neat1, Necab1, Neurod2, Nfu1, Nkiras1,
Nlgn1, Noct, Nol7, Nos1ap, Notch1, Npc2, Nptx1, Npy2r, Nr1d2, Nr2c2, Nr4a2, Nrn1, Nsg1, Ntn5, Ntrk3, Nudcd2, Ogn, Oip5os1, Olfm1, Opn3, Otud6b, Ovol2, P2ry12, Paip2, Pcdhb16,
Pcmt1, Pcmtd2, Pcyt1a, Pdap1, Pde10a, Pde1a, Pdzrn3, Pfpl, Pgam1, Pgrmc1, Phf20, Pik3r4, Pin4, Pla2g7, Plac8, Plek, Plekha3, Pls3, Plscr2, Pmch, Pmpcb, Pnp2, Polr1f, Rbp4, Polr2g,
Pom121, Ppm1k, Ppp1cc, Prelp, Prmt8, Prpsap2, Psca, Psmd14, Ptgds, Ptges3, Ptpra, Ptprb, Ptprt, Pwp1, R3hdm2, Rack1, Rapgef5, Rasal2, Rasgef1a, Rasl11b, Rassf3, Rer1, Rgma, Rgs5, Rian,
Rida, Cck, Rn18s, Rnf112, Rpl22l1, Rprm, Rps12-ps24, Rps3a1, Rptn, Rras2, Rspo2, Rwdd4a, S100a10, S100a5, S100a9, Samtor, Sarnp, Satb1, Scn1a, Sdhd, Sec11c, Selenok, Selenop, Septin9, Serpini1,
Sertm1, Setx, Sfr1, Sh3gl3, Skil, Skp1, Slc10a4, Slc12a5, Slc13a4, Slc16a6, Slc17a7, Slc18b1, Slc23a2, Slc30a3, Slc39a10, Slc5a7, Slc6a13, Slc6a3, Slc7a14, Slirp, Slpi, Smarca5, Smim3, Snx1, Sos2,
Sox18, Sp4, Sparcl1, Sprr1a, Sprr2d, Sptssa, Srp72, Sstr2, St13, St6galnac2, Stac2, Stfa1, Stmn1, Stx1a, Syt13, Syt17, Tbc1d19, Tbc1d20, Tbc1d8, Tbr1, Me1, Tet1, Tex2, Tgfb2, Thbd,
Tigd2, Tjp1, Tm7sf3, Tmed10-ps, Tmem106b, Tmem178, Tmem184c, Tnnc1, Tomm70a, Tppp, Traf7, Trappc2b, Trim37, Trim59, Trrap, Tshz3, Tspan3, Ttc33, Tuba1a, Txn1, Tzmp1, Ube2i, Ube2j1, Ube2n, Ube2ql1,
Vapa, Vbp1, Vhl, Vip, Vmn1r193, Vps26b, Vwf, Vxn, Wnt10a, Wnt2, Ythdc2, Ythdf3, Zbtb14, Zbtb38, Zbtb7a, Zc3h15, Zfand6, Zfp180, Zfp280c, Zfp326, Zfp445, Zfp607a, Zfp810, Zfp960, Zkscan3

Study: GSE30305
